Azithromycin (hydrate)_NCI-H2122
Homo sapiens, Harmonizome dataset Tahoe Therapeutics Tahoe 100M Perturbation Atlas

Azithromycin (hydrate) perturbation in NCI-H2122 cell line (Tahoe Therapeutics)

Set type: drug perturbation
Association: gene-drug perturbation associations by differential expression of gene following drug perturbation
Measurement: gene expression by RNA-seq

Increased expression (100):
- MYO1E (myosin IE)
- ERRFI1 (ERBB receptor feedback inhibitor 1)
- IGFBP3 (insulin like growth factor binding protein 3)
- DCBLD2 (discoidin, CUB and LCCL domain containing 2)
- GRB10 (growth factor receptor bound protein 10)
- DDX60 (DExD/H-box helicase 60)
- ATP1B3 (ATPase Na+/K+ transporting subunit beta 3)
- MAP4K4 (mitogen-activated protein kinase kinase kinase kinase 4)
- NR3C1 (nuclear receptor subfamily 3 group C member 1)
- ZC3HAV1 (zinc finger CCCH-type containing, antiviral 1)
- IMMP2L (inner mitochondrial membrane peptidase subunit 2)
- TM4SF1 (transmembrane 4 L six family member 1)
- AREG (amphiregulin)
- AKAP12 (A-kinase anchoring protein 12)
- MBNL1 (muscleblind like splicing regulator 1)
- BAIAP2L1 (BAR/IMD domain containing adaptor protein 2 like 1)
- GPRC5A (G protein-coupled receptor class C group 5 member A)
- RNF149 (ring finger protein 149)
- SON (SON DNA and RNA binding protein)
- LAMA4 (laminin subunit alpha 4)
- VMP1 (vacuole membrane protein 1)
- SETX (senataxin)
- ITGA2 (integrin subunit alpha 2)
- ITGA6 (integrin subunit alpha 6)
- COL6A3 (collagen type VI alpha 3 chain)
- DNAJC5 (DnaJ heat shock protein family (Hsp40) member C5)
- MT2A (metallothionein 2A)
- CPE (carboxypeptidase E)
- TTC17 (tetratricopeptide repeat domain 17)
- ARIH1 (ariadne RBR E3 ubiquitin protein ligase 1)
- TAF15 (TATA-box binding protein associated factor 15)
- DSG2 (desmoglein 2)
- TRIO (trio Rho guanine nucleotide exchange factor)
- PRRC2C (proline rich coiled-coil 2C)
- NALF1 (NALCN channel auxiliary factor 1)
- KPNA4 (karyopherin subunit alpha 4)
- ADAMTS6 (ADAM metallopeptidase with thrombospondin type 1 motif 6)
- PTGES2 (prostaglandin E synthase 2)
- IFIT2 (interferon induced protein with tetratricopeptide repeats 2)
- MCL1 (MCL1 apoptosis regulator, BCL2 family member)
- TMBIM6 (transmembrane BAX inhibitor motif containing 6)
- LRRFIP1 (LRR binding FLII interacting protein 1)
- BPTF (bromodomain PHD finger transcription factor)
- PITPNC1 (phosphatidylinositol transfer protein cytoplasmic 1)
- PLAUR (plasminogen activator, urokinase receptor)
- ABL2 (ABL proto-oncogene 2, non-receptor tyrosine kinase)
- SLC12A2 (solute carrier family 12 member 2)
- PCBP2 (poly(rC) binding protein 2)
- RPL31 (ribosomal protein L31)
- ATP11A (ATPase phospholipid transporting 11A)
- TENT5A (terminal nucleotidyltransferase 5A)
- UBE3C (ubiquitin protein ligase E3C)
- SEC63 (SEC63 protein translocation regulator)
- CALM2 (calmodulin 2)
- P4HB (prolyl 4-hydroxylase subunit beta)
- PELI1 (pellino E3 ubiquitin protein ligase 1)
- PHIP (PHIP subunit of CUL4-Ring ligase complex)
- FN1 (fibronectin 1)
- RPS12 (ribosomal protein S12)
- ITPRID2 (ITPR interacting domain containing 2)
- PNISR (PNN interacting serine and arginine rich protein)
- PLEKHA5 (pleckstrin homology domain containing A5)
- AKT3 (AKT serine/threonine kinase 3)
- CALR (calreticulin)
- ASCC3 (activating signal cointegrator 1 complex subunit 3)
- TANC2 (tetratricopeptide repeat, ankyrin repeat and coiled-coil containing 2)
- CALCA (calcitonin related polypeptide alpha)
- HSPA5 (heat shock protein family A (Hsp70) member 5)
- CERT1 (ceramide transporter 1)
- HIVEP2 (HIVEP zinc finger 2)
- KDM3B (lysine demethylase 3B)
- BNIP3L (BCL2 interacting protein 3 like)
- BZW1 (basic leucine zipper and W2 domains 1)
- SMYD3 (SET and MYND domain containing 3)
- PTPN14 (protein tyrosine phosphatase non-receptor type 14)
- EIF3A (eukaryotic translation initiation factor 3 subunit A)
- PLK2 (polo like kinase 2)
- TPD52 (tumor protein D52)
- PPFIBP1 (PPFIB scaffold protein 1)
- NAV1 (neuron navigator 1)
- VEGFA (vascular endothelial growth factor A)
- PHLDA1 (pleckstrin homology like domain family A member 1)
- TNFAIP3 (TNF alpha induced protein 3)
- DSPP (dentin sialophosphoprotein)
- TPM3 (tropomyosin 3)
- CEP350 (centrosomal protein 350)
- HOOK3 (hook microtubule tethering protein 3)
- PPP1R15A (protein phosphatase 1 regulatory subunit 15A)
- RSAD2 (radical S-adenosyl methionine domain containing 2)
- ASAP1 (ArfGAP with SH3 domain, ankyrin repeat and PH domain 1)
- CTNNA1 (catenin alpha 1)
- YWHAZ (tyrosine 3-monooxygenase/tryptophan 5-monooxygenase activation protein zeta)
- SBNO1 (strawberry notch homolog 1)
- ROCK2 (Rho associated coiled-coil containing protein kinase 2)
- UACA (uveal autoantigen with coiled-coil domains and ankyrin repeats)
- CXCL8 (C-X-C motif chemokine ligand 8)
- N4BP1 (NEDD4 binding protein 1)
- SIPA1L3 (signal induced proliferation associated 1 like 3)
- TMOD3 (tropomodulin 3)
- UMAD1 (UBAP1-MVB12-associated (UMA) domain containing 1)

Decreased expression (100):
LMO7, MAML2, GNPDA1, OGA, SLC7A2, PTMA, AKAP13, MAN2A1, NKD1, P4HA1, ATOSA, PARP4, TNRC18, ZNF292, MDM2, ZNF638, LCORL, TBL1X, LAMB3, TJP1, CYP3A5, NAV2, FHIP1A, MAPK8, ITCH,
AHNAK, NEDD4L, WAC, ERBIN, RUNX1, KIF13B, RBM47, JMJD1C, FMNL2, ANTXR2, TCF7L2, DDX17, MGAT5, MARK3, MUC16, MEF2A, CD46, GULP1, RBM39, SVIL, GPCPD1, H3-3B, RICTOR, SLC12A6, RBPJ,
NT5C2, SSBP2, HNRNPU, MACC1, PARD3, PHF3, KYNU, EIF3H, VTI1A, IGF1R, RAB1A, KDM3A, SQSTM1, SIK3, SSH2, NBEA, YAP1, WDFY2, ZEB1, KATNBL1, AHNAK2, BASP1, ETV6, TRIM33, USP3,
APBB2, SCD, SEMA3C, HNRNPH1, PSME4, ABHD17C, ANKRD10, TUSC3, LRRFIP2, CAPN2, DSCAM, INPP4B, SRGAP1, CFDP1, PDE4B, RIOK3, PDE4D, MON2, UBAP1, TRA2A, SMOC1, MTUS1, HOOK2, KLF5, PLEC
